Organism: Homo sapiens
Source: Enrichr library Drug Perturbations from GEO 2014 (part 1 of 2)
Set type: genes differentially expressed after treatment with a drug or compound
Resource: http://www.ncbi.nlm.nih.gov/geo/

Up-regulated or higher (3508):
AAMDC, AARS1, AASDHPPT, ABCA1, ABCB9, ABCC12, ABCC5, ABCF2, ABCG4, ABHD17B, ABHD4, ABHD6, ABHD8, ABI2, ABI3BP, ABLIM1, ABLIM3, ABTB1, ACACA, ACAD10, ACAD11, ACAD8, ACADVL, ACAP2, ACAP3,
ACBD3, ACBD6, ACIN1, ACKR3, ACO1, ACO2, ACOT1, ACOT13, ACOT9, ACOX1, ACOX2, ACP1, ACSF2, ACSL3, ACSL4, ACTA2, ACTL6A, ACTR10, ACTR1B, ACVR1, ACVR1B, ADA, ADAM12, ADAM19, ADAM23,
ADAM33, ADAMTS14, ADAMTS9, ADAMTSL1, ADAR, ADAT1, ADCY3, ADCY6, ADCY9, ADD1, ADD3, ADGRA2, ADGRB2, ADGRF5, ADGRL1, ADGRL2, ADH5, ADIPOR2, ADIRF, ADM, ADNP, ADO, ADRA2A, AEBP1, AEN,
AFAP1, AFAP1L2, AFF1, AFF2, AFF3, AFF4, AFTPH, AGAP1, AGBL5, AGGF1, AGL, AGO1, AGPAT1, AGPAT5, AGTR1, AGTRAP, AHCYL1, AHCYL2, AHNAK, AIG1, AIRIM, AK3, AK5, AKAP11, AKAP13,
AKAP17A, AKIP1, AKIRIN1, AKR1A1, AKR1C2, AKR1C3, AKR7A2, AKR7A3, AKTIP, ALDH7A1, ALDOA, ALG1, ALKBH5, ALKBH7, ALPK1, ALPK2, AMD1, AMPH, AMT, AMZ2, ANAPC5, ANG, ANGEL1, ANGEL2, ANGPT1,
ANGPTL2, ANKFY1, ANKMY2, ANKRA2, ANKRD12, ANKRD17, ANKRD33, ANKRD34A, ANKRD46, ANKRD50, ANKS1A, ANO1, ANO6, ANO8, ANPEP, ANTXR1, ANTXR2, ANXA2R, ANXA5, ANXA6, AP1G1, AP1S1, AP1S2, AP2B1, AP2M1,
AP2S1, AP3B1, AP3M1, AP5M1, APAF1, APBB3, APCDD1, APCDD1L, APEX1, APH1A, API5, APLP1, APOE, APP, APPBP2, APPL2, ARAP1, ARAP3, ARB2A, ARCN1, ARF3, ARF4, ARF5, ARFIP1, ARHGAP1,
ARHGAP10, ARHGAP21, ARHGAP22, ARHGAP24, ARHGAP32, ARHGAP44, ARHGEF11, ARHGEF17, ARHGEF3, ARHGEF40, ARHGEF6, ARHGEF7, ARID3A, ARID5B, ARIH1, ARL1, ARL14EP, ARL3, ARL4A, ARL5A, ARL8B, ARLN, ARMC10, ARMCX2, ARMCX3,
ARMCX5, ARMCX6, ARMH4, ARPC1B, ARPC2, ARPC3, ARPC4, ARPC5, ARPP19, ARSA, ARSB, ARSI, ASAH1, ASAP1, ASAP3, ASB13, ASB3, ASB8, ASF1A, ASGR1, ASMTL, ASPH, ASS1, ASTE1, ASTN2,
ATF4, ATG14, ATG4A, ATG4B, ATL1, ATM, ATOSA, ATOSB, ATOX1, ATP13A2, ATP1B1, ATP1B3, ATP2A2, ATP2B1, ATP2B4, ATP2C1, ATP5F1A, ATP5F1C, ATP5F1EP2, ATP5MC2, ATP5ME, ATP5MG, ATP5MJ, ATP5PB, ATP5PD,
ATP5PF, ATP5PO, ATP6AP1, ATP6AP2, ATP6V0A1, ATP6V0A2, ATP6V0C, ATP6V0D1, ATP6V1A, ATP6V1B1, ATP6V1B2, ATP6V1F, ATP6V1G1, ATP6V1G2, ATP6V1H, ATP7A, ATP7B, ATP8B2, ATP9A, ATPAF1, ATRAID, ATRN, ATXN1, AUH, AUTS2,
AVPI1, AXIN2, AZI2, AZIN2, B2M, B3GNT1, B4GALNT4, B4GALT1, B4GALT4, B4GALT5, BAALC, BABAM1, BABAM2, BACC1, BACE1, BACE2, BACH2, BAD, BASP1, BAX, BAZ2B, BBLN, BBS1, BBS2, BBS4,
BBS7, BBX, BCAP29, BCAS4, BCAT1, BCDIN3D, BCHE, BCL11A, BCL11B, BCL2L1, BCL2L2, BCL3, BCL6, BCL9L, BCLAF1, BCOR, BECN1, BEND5, BEND6, BET1, BEX1, BEX3, BEX4, BHLHE40, BHLHE41,
BHMT2, BICD2, BICRA, BICRAL, BIVM, BKGD, BLCAP, BLOC1S1, BLOC1S4, BLOC1S5, BMAL1, BMERB1, BMF, BMI1, BMP2K, BMPR2, BNC2, BOD1, BOLA2, BORCS7, BPGM, BPHL, BPNT2, BRAT1, BRD10,
BRI3, BRK1, BRSK1, BSCL2, BSDC1, BTBD1, BTBD10, BTBD3, BTBD6, BTBD7, BTF3, BTF3L4, BTG1, BTG2, BTN3A1, BTN3A2, BZW2, C12orf57, C16orf86, C19orf53, C1orf116, C1orf122, C1orf216, C1orf52, C1orf53,
C1orf54, C1QTNF4, C1QTNF5, C1QTNF6, C1R, C1S, C2CD2, C2orf42, C2orf76, C3orf38, C3orf70, C5orf15, C5orf24, C6orf89, C7orf25, C8orf76, C9orf78, CA11, CA12, CA5B, CAB39, CACHD1, CACNA1C, CACNA1G, CACNA2D3,
CACNB3, CACNG7, CADM1, CADM4, CADPS, CALB2, CALCOCO1, CALM1, CALM3, CALR, CALU, CAMK1D, CAMK1G, CAMK2G, CAMKMT, CAND1, CANT1, CAPN1, CAPN5, CAPNS1, CAPRIN1, CAPZB, CARD19, CARHSP1, CASC3,
CASK, CASP4, CASP7, CASP9, CASTOR1, CASTOR3P, CBFA2T2, CBFB, CBL, CBLB, CBLN3, CBR4, CBX1, CBX4, CBY1, CCDC102A, CCDC106, CCDC112, CCDC136, CCDC167, CCDC184, CCDC25, CCDC28A, CCDC28B, CCDC6,
CCDC71, CCDC74A, CCDC8, CCDC85A, CCDC88A, CCDC90B, CCDC92, CCDC97, CCM2, CCN4, CCNC, CCND2, CCNG1, CCNG2, CCNI, CCPG1, CCS, CCSER2, CCT6A, CCT7, CD109, CD151, CD248, CD276, CD2BP2,
CD44, CD47, CD63, CD81, CD82, CD99, CD99L2, CDC34, CDC40, CDC42, CDC42EP3, CDC42EP5, CDC42SE1, CDH11, CDH13, CDH17, CDH18, CDH24, CDK13, CDK14, CDK19, CDK20, CDK4, CDK5, CDK5RAP2,
CDK5RAP3, CDKN1A, CDKN2A, CDKN2B, CDKN2C, CDR2L, CDV3, CDYL, CEBPB, CELSR3, CEMIP2, CEND1, CEP112, CEP162, CEP44, CEP68, CERCAM, CERS6, CES2, CETN2, CFAP20, CFAP68, CFDP1, CFH, CGGBP1,
CGRRF1, CH25H, CHCHD10, CHCHD2, CHCHD6, CHCHD7, CHD9, CHIC2, CHKB, CHLSN, CHM, CHMP1B, CHMP2A, CHMP2B, CHMP3, CHMP4A, CHMP5, CHN1, CHODL, CHP1, CHPF, CHPF2, CHRNA1, CHRNA9, CHST1,
CHST10, CHST6, CHST7, CHSY3, CHURC1, CIAO1, CIAO2A, CIART, CIC, CILP, CIPC, CIRBP, CKAP4, CKAP5, CKLF, CLASP2, CLCN3, CLCN6, CLCN7, CLEC11A, CLEC14A, CLEC16A, CLIC4, CLINT1, CLIP2,
CLIP3, CLIP4, CLK3, CLMP, CLN8, CLNS1A, CLSTN3, CLTA, CMBL, CMIP, CMTM3, CMTM4, CMTM7, CMTM8, CMTR2, CNFN, CNIH1, CNIH3, CNN2, CNOT12, CNOT2, CNOT3, CNOT6, CNOT7, CNOT8,
CNPY2, CNPY3, CNPY4, CNST, CNTN3, CNTNAP2, COA3, COA5, COG2, COG5, COG6, COL10A1, COL11A1, COL12A1, COL13A1, COL16A1, COL1A1, COL1A2, COL24A1, COL27A1, COL3A1, COL4A5, COL5A1, COL5A2, COL5A3,
COL6A1, COL6A2, COL6A3, COL7A1, COL8A2, COL9A2, COLEC12, COMMD3, COMMD5, COMMD6, COMMD9, COP1, COPA, COPB2, COPE, COPG2, COPRS, COPS4, COPS5, COPS7A, COPS7B, COPS8, COPZ1, COPZ2, COQ8A,
COQ9, CORO2B, CORO6, COX16, COX5B, COX6A1, COX6B1, COX6C, COX7A2, COX7B, COX7C, COX8A, COXFA4, CPD, CPE, CPEB1, CPEB2, CPNE3, CPQ, CPSF4, CPT1C, CPT2, CPVL, CPXM1, CPXM2,
CRABP2, CRBN, CREBBP, CREBRF, CREG1, CRELD2, CRIPAK, CRIPT, CRK, CRLS1, CRMP1, CROCC, CROT, CRTAP, CRY2, CRYBG1, CRYL1, CRYZL1, CS, CSAD, CSDC2, CSMD2, CSNK1A1, CSNK1G1, CSNK1G2,
CSNK1G3, CSNK2A1, CSNK2A2, CSNK2B, CSPG4, CSRNP1, CSRNP2, CSRP2, CST3, CSTPP1, CTBP1, CTBS, CTDP1, CTDSP1, CTDSP2, CTDSPL, CTF1, CTH, CTHRC1, CTIF, CTNNBIP1, CTNNBL1, CTNS, CTSA, CTSB,
CTSD, CTSF, CTSK, CTSL, CTSO, CTSZ, CTTN, CTXN1, CUBN, CUEDC2, CUL1, CUL2, CUTA, CWC15, CWC27, CWF19L2, CXCL12, CXXC5, CYB5A, CYB5D1, CYB5D2, CYB5R1, CYB5R3, CYBRD1, CYFIP2,
CYLD, CYP1B1, CYP26B1, CYP2J2, CYP2U1, CYSTM1, CYTL1, CYYR1, D2HGDH, DAAM1, DAAM2, DACT1, DACT3, DAD1, DAP, DAZAP2, DBI, DBN1, DBNL, DBT, DCAF12, DCAF5, DCAF6, DCBLD1, DCBLD2,
DCHS1, DCN, DCPS, DCSTAMP, DCTN3, DCUN1D3, DCUN1D4, DDAH2, DDIT3, DDIT4, DDOST, DDR1, DDR2, DDX17, DDX5, DECR1, DEDD2, DENND10, DENND2B, DENND5B, DENND6B, DERL1, DESI2, DEXI, DGKA,
DGKB, DGLUCY, DHRS1, DHRS7, DHX29, DHX32, DHX40, DHX9, DIP2B, DIP2C, DISP1, DIXDC1, DKK2, DKK3, DLD, DLEU1, DLG4, DLK1, DLX1, DMTF1, DMWD, DNAI3, DNAJA1, DNAJB5, DNAJB6,
DNAJB9, DNAJC10, DNAJC12, DNAJC13, DNAJC14, DNAJC18, DNAJC19, DNAJC24, DNAJC7, DNAL4, DNASE1L1, DNASE2, DNM1, DNM3, DNTTIP1, DOCK1, DOCK10, DOCK11, DOCK6, DOK4, DOK5, DOP1A, DPAGT1, DPCD, DPF2,
DPH3, DPH5, DPM1, DPM2, DPM3, DPPA4, DPT, DPY19L4, DPY30, DPYD, DPYSL2, DPYSL3, DPYSL4, DR1, DRAP1, DRAXIN, DRP2, DSE, DSTN, DSTYK, DTX3, DUSP10, DUSP12, DUSP14, DUSP18,
DUSP23, DUSP4, DUSP6, DVL2, DVL3, DYM, DYNC1I2, DYNC2H1, DYNC2LI1, DYNLL1, DYNLRB1, DYNLT1, DYRK1A, DYRK1B, DYRK2, DYRK3, DYRK4, EAF1, ECD, ECE2, ECH1, ECM1, EDEM1, EDEM3, EDNRA,
EEF1A1, EEF1AKMT3, EEF1B2, EEF1G, EEIG1, EEPD1, EFCAB14, EFHC1, EFNA4, EFNB1, EFNB2, EFNB3, EFR3A, EFS, EGFLAM, EGR1, EGR2, EHBP1, EHD3, EHHADH, EI24, EID1, EID2, EIF1B, EIF2AK1,
EIF2B1, EIF3E, EIF3F, EIF3L, EIF4B, EIF4E3, EIF4EBP2, EIF4G2, EIF4G3, EIF4H, EIF5, ELAPOR1, ELF1, ELFN2, ELK1, ELK3, ELMO2, ELN, ELOB, ELOVL4, ELOVL5, ELP2, EMC4, EMILIN1, EMILIN2,
EML1, EML4, EMP1, EMX2, EN1, ENC1, ENOX2, ENPP1, ENPP2, ENSA, ENTPD1, ENTREP3, EOLA1, EOLA2, EP300, EPAS1, EPB41L3, EPHA3, EPHA4, EPHX1, EPM2AIP1, EPN1, EPN2, EPS15, EPSTI1,
ERCC1, ERCC5, ERF, ERGIC1, ERGIC3, ERLEC1, ERP29, ERRFI1, ESD, ESYT2, ETFA, ETFB, ETFDH, ETFRF1, ETNK1, ETV4, ETV5, EVA1A, EVA1B, EVI5L, EVL, EXOC1, EXOC7, EXT2, EXTL1,
EXTL2, FAAP20, FABP4, FABP7, FADS1, FADS2, FAF1, FAF2, FAH, FAHD1, FAIM2, FAM107B, FAM110B, FAM114A1, FAM117B, FAM131A, FAM168B, FAM177A1, FAM20B, FAM20C, FAM217B, FAM219B, FAM220A, FAM234A, FAM3A,
FAM3C, FAM43A, FAM43B, FAM50B, FAM53C, FAM89A, FAM89B, FAM8A1, FAN1, FAP, FARS2, FASTK, FBH1, FBLN1, FBLN2, FBLN5, FBN2, FBXL20, FBXL5, FBXL7, FBXO11, FBXO21, FBXO22, FBXO3, FBXO31,
FBXO32, FBXO33, FBXO34, FBXO7, FBXO8, FBXW11, FBXW7, FCGRT, FDFT1, FECH, FEM1B, FERRY3, FEZ1, FEZ2, FGD1, FGGY, FHIP2A, FHL3, FHOD3, FIBCD1, FIBIN, FIBP, FIS1, FJX1, FKBP10,
FKBP1A, FKBP2, FKBP3, FKBP7, FLOT1, FLRT2, FLYWCH2, FMNL2, FMNL3, FMOD, FN1, FNBP1, FNBP1L, FNDC1, FNDC3A, FNIP1, FOCAD, FOS, FOSB, FOXD1, FOXF1, FOXJ2, FOXJ3, FOXL2, FOXN3,
FOXO1, FOXO4, FPR1, FRAS1, FRAT2, FRG1, FRMD4A, FRMD6, FRS3, FRZB, FSAF1, FSTL1, FTH1P3, FTL, FTO, FTSJ1, FUBP3, FUNDC1, FUT8, FXR1, FYCO1, FYN, FYTTD1, FZD1, FZD8,
G3BP2, G6PC3, G6PD, GABARAP, GABARAPL1, GABBR2, GABRE, GALM, GALNT10, GALNT11, GALNT16, GALNT4, GALNT5, GAMT, GANAB, GAP43, GAPVD1, GAS1, GAS6, GAS7, GASK1B, GATAD2B, GATD3, GBA1, GBP2,
GDE1, GDF15, GEM, GET1, GFPT2, GGCX, GGPS1, GHR, GID8, GIGYF2, GJA1, GJB2, GJC2, GK, GLB1, GLCE, GLG1, GLI3, GLIPR2, GLMP, GLRX, GLRX2, GLRX3, GLT8D1, GLT8D2,
GLYR1, GMCL1, GMPPA, GMPR2, GNA12, GNAS, GNB1, GNB5, GNE, GNG10, GNG11, GNG12, GNG2, GNG5, GNG8, GNPAT, GNPDA1, GNS, GOLGA1, GOLGA2, GOLGA3, GOLGA7, GOLGA8B, GOLGB1, GOLM2,
GOLPH3, GOLT1B, GON4L, GON7, GOPC, GORAB, GORASP2, GOSR2, GPAA1, GPAM, GPATCH2, GPC1, GPC2, GPC4, GPC6, GPER1, GPNMB, GPR108, GPR137B, GPR162, GPR180, GPR68, GPRASP2, GPRASP3, GPS2,
GPX4, GPX7, GPX8, GRAMD2B, GRAMD4, GRB2, GREM1, GRIA3, GRINA, GRK4, GRN, GRSF1, GSE1, GSN, GSPT2, GSTA4, GSTK1, GSTM1, GSTM2, GSTO1, GSTT2, GTF2A2, GTF2E1, GTF2H5, GTF3C2,
GTPBP8, GUCA1A, GUK1, GYG2, GYPC, GZMH, H1-0, H2AC6, H2BC12, H2BC21, H2BC5, H3-3A, H3-3B, HADH, HADHB, HAND2, HAPLN3, HAPLN4, HAPSTR1, HAS2, HAX1, HBP1, HCFC1R1, HDAC3, HDAC8,
HDGFL3, HEATR5B, HEBP1, HECA, HEPH, HERC1, HERC3, HERPUD1, HES1, HEXA, HEXB, HEY1, HIBADH, HIBCH, HIC1, HIF1A, HIGD1A, HIGD2A, HINT1, HIP1, HIP1R, HLA-DMA, HLA-H, HLTF, HLX,
HM13, HMBS, HMG20B, HMGCR, HMGCS1, HMGN1, HMGN4, HMOX1, HNRNPA0, HNRNPH2, HNRNPUL1, HNRNPUL2, HOOK2, HOPX, HOXB2, HOXB3, HOXB5, HOXB6, HOXB7, HOXB8, HOXC6, HOXC8, HOXC9, HOXD1, HPF1,
HPS3, HS1BP3, HSBP1, HSD11B1L, HSD17B14, HSD17B4, HSD17B8, HSPA12A, HSPA2, HSPA4, HSPB6, HTR2A, HTRA1, HTRA2, IARS1, IBTK, ICMT, ID2, IDH1, IDH3G, IDI1, IDS, IDUA, IER5, IER5L,
IFFO1, IFI16, IFI27L2, IFI44, IFI6, IFITM1, IFITM2, IFITM3, IFNA8, IFNAR1, IFNAR2, IFNE, IFNGR2, IFRD1, IFT140, IFT25, IFT27, IFT43, IFT46, IFT52, IFTAP, IGBP1, IGDCC4, IGF1R, IGFBP4,
IGFBP5, IGFBP6, IGFL3, IGIP, IK, IKBIP, IL10RB, IL13RA1, IL1RAPL1, ILF2, ILK, IMPA2, IMPACT, ING2, ING4, INKA1, INSIG2, INSYN1, INTS3, INTS4, INTU, IP6K1, IP6K2, IPO8, IPO9,
IQCK, IQSEC1, IQSEC2, IRF2BP2, IRF9, IRS1, IRS2, IRX2, IRX3, ISCA1, ISCU, ISLR, ISLR2, ISOC2, IST1, ISY1, ITGA1, ITGA10, ITGA11, ITGA2, ITGA5, ITGA7, ITGAV, ITGB1, ITGB1BP1,
ITGB5, ITM2C, ITPA, ITPKA, ITPKB, ITPR1, ITPR2, ITPRID2, ITPRIP, ITSN1, IVNS1ABP, JADE3, JAK1, JAM2, JAM3, JARID2, JMJD1C, JOSD2, JPT1, JTB, JUN, JUNB, JUND, JUP, KANK2,
KANK4, KAT6A, KATNA1, KATNIP, KCMF1, KCNAB1, KCNC4, KCND1, KCNG1, KCNIP1, KCNK2, KCNMA1, KCNMB4, KCNN4, KCNT2, KCTD10, KDELR1, KDELR3, KDM5B, KDM6A, KHNYN, KIAA0232, KIAA0319L, KIAA0513, KIAA1217,
KIAA1549L, KIDINS220, KIF13B, KIF26B, KIF2A, KIF3B, KIF3C, KIF5C, KIFAP3, KIFC2, KLC1, KLF10, KLF11, KLF12, KLF13, KLF9, KLHDC2, KLHL12, KLHL20, KLHL3, KLHL42, KLHL7, KLHL9, KPNA3, KPNA4,
KPNA6, KRAS, KRT10, KRT17, KYAT3, L3MBTL1, L3MBTL3, LACTB, LAGE3, LAMA2, LAMC1, LAMP1, LAMP2, LAMTOR1, LAMTOR2, LAMTOR3, LAMTOR4, LAMTOR5, LANCL1, LAP3, LAPTM4A, LAPTM4B, LARGE1, LARP6, LBH,
LCMT1, LDAH, LDB2, LDOC1, LEF1, LEPROT, LEPROTL1, LGALS1, LGALS3, LGMN, LHFPL2, LHFPL6, LHPP, LIAT1, LIFR, LIMK2, LIMS1, LIPA, LITAF, LLGL1, LLPH, LMBR1, LMBRD1, LMCD1, LMO4,
LMTK3, LOC338799, LOC401052, LONRF2, LOXL1, LOXL4, LPAR1, LPAR6, LPCAT2, LPIN1, LPP, LPXN, LRBA, LRCH2, LRFN3, LRFN5, LRIG1, LRP1, LRP10, LRP11, LRRC1, LRRC14, LRRC15, LRRC17, LRRC28,
LRRC32, LRRC41, LRRC49, LRRC4C, LRRC75B, LRRFIP2, LRRN3, LSAMP, LSG1, LSM10, LSM12, LSM7, LSP1, LSS, LTA4H, LTAP1, LTBP3, LTBP4, LUC7L3, LUM, LY6E, LY6H, LY96, LYPD6, LYRM2,
LYRM4, LYSMD2, LYSMD4, LZTFL1, LZTR1, M6PR, MACO1, MACROH2A1, MAD2L1BP, MAEA, MAFB, MAFG, MAGED1, MAGED2, MAGEE1, MAGEF1, MAGEH1, MAGOH, MALSU1, MAML1, MAMLD1, MAN1A1, MAN1C1, MAN2B1, MAN2B2,
MANBA, MAP1A, MAP1B, MAP1LC3A, MAP1LC3B, MAP2, MAP2K4, MAP2K5, MAP3K12, MAP3K20, MAP3K4, MAP3K7, MAP4K3, MAP4K4, MAP4K5, MAPK1IP1L, MAPK3, MAPK6, MAPK7, MAPK8IP3, MAPK9, MAPKAP1, MAPKAPK2, MAPRE2, MAPRE3,
MARCHF2, MARCHF7, MARCKS, MARCKSL1, MARF1, MATN2, MAZ, MBD1, MBD6, MBNL1, MBP, MBTPS1, MC1R, MCEE, MCL1, MCM3AP, MCPH1, MCRIP1, MDC1, MDFIC, MDGA1, MDH1, MDK, ME3, MED16,
MED22, MED28, MED29, MED8, MEF2C, MEF2D, MEG3, MEGF10, MEGF8, MEIS2, MEIS3, MEN1, MEOX1, MERTK, METRN, METTL13, METTL23, METTL27, METTL5, METTL9, MEX3B, MEX3C, MFAP1, MFAP2, MFAP4,
MFAP5, MFGE8, MFSD1, MGARP, MGAT4B, MGMT, MGRN1, MGST3, MIB2, MICA, MICAL2, MICOS13, MICU1, MIER1, MIMS2, MINAR1, MINDY3, MIPEP, MITD1, MKKS, MKLN1, MKNK1, MKRN1, MKRN2, MLEC,
MLF2, MLLT11, MLPH, MMACHC, MMADHC, MMD, MME, MMP1, MMP10, MMP11, MMP13, MMP14, MMP2, MMS19, MN1, MNT, MOAP1, MOCS2, MON2, MORF4L1, MORN4, MOSPD3, MOXD1, MPC1, MPDZ,
MPRIP, MPV17, MPZL1, MRAS, MRC2, MRFAP1L1, MRGPRF, MRI1, MRPL13, MRPL16, MRPL17, MRPL18, MRPL20, MRPL24, MRPL34, MRPL35, MRPL36, MRPL39, MRPL45, MRPL51, MRPS21, MRPS33, MRPS35, MRPS6, MSANTD4

Set: valproic acid homo sapiens gpl6883 gse26940 chdir
Study: GSE26940
